Organism: Rattus norvegicus
Source: Enrichr library DrugMatrix
Set type: genes differentially expressed in rat or human cells and tissues after a compound
Resource: https://ntp.niehs.nih.gov/drugmatrix/

Up-regulated or higher (375):
Psmd5, Rangrf, Psmd13, Rrp7a, Atp5pb, St3gal5, Ybx3, Gbe1, Hspe1, Mrpl41, Arpc1a, Tmem223, Ilk, Dpcd, Tprkb, Ubxn6, Mrpl32, Phpt1, Tbca, Fcgrt, Bbs2, Cpt1a, Rpl29, Cbr4, Pip4k2c,
Alkbh3, Dcxr, Hnmt, Mrpl18, Sult1c2a, Scoc, Ndufv2, Acp3, Atp5f1a, Mrps5, Hexa, Pef1, Cpq, Luc7l2, Os9, Atp6v0b, Eif2s2, Gnpnat1, Gchfr, Tmem126a, As3mt, Dctpp1, Cox7a2l, Lamtor1, Dcn,
Lck, Hspa8, Rps17, Clybl, Cdo1, Hadhb, Psme1, Fh, Rpl13a, Selenow, Tnfsf13, Ssc4d, Sub1, Ran, Ubl3, Atp1b1, Nubp1, Ceacam9, Perp, Rps3a, Sat2, Katnbl1, Pdcd6ip, Nme2, Btf3l4,
Lactb2, Ppp1ca, Eef1b2, Sdf4, Arl1, Sft2d1, Rps7-ps20, Rps20, Atp5mc1, Hmgb1, Ciao2b, Prxl2b, Rbis, Cltrn, Mrpl14, Polr2g, Skic8, Psma2, S100a4, Sar1b, Higd2a, Kgd4, Amacr, Snx2, Nop10,
Wtap, Mrps14, Tmem14c, Ndufs2, Rab5if, Gclm, Mrpl11, Acadl, Iah1, Samm50, Polr2f, Ndufb8, Plpbp, Nat8f3, Mrpl16, Mtmr6, Mrps28, Cstb, Lage3, Il33, Washc3, Zfp330, Yrdc, Septin2, Btf3,
Lyz2, Cops9, Atp5f1c, Pccb, Rps6, Bet1, Atp6v1f, Rbp1, Prkd3, Acaa2, Comt, Psma5, Apoo, Psmb10, Dus1l, Aifm1, Prdx2, Vps29, Tpd52l2, S100a1, Tm9sf2, Mpc1, Psmb4, Lamtor4, Ces1c,
Tmed7, Bcl7c, Pdcd6, Ccni, Atp5f1d, Slc7a7, Ndufa10l1, Sdhb, Rbm3, Mrpl45, Mrps23, Nit1, Auh, Timm10, Gclc, RT1-Da, Trir, Mat2b, Tceal9, Tarbp2, Pbld1, Mgst1, Ezr, Ndufa5, Eif2s1,
Anapc11, Tfam, Cib1, Nsmce2, Acy1, Ggh, Uqcc2, Pklr, Dnpep, Bola3, Cct2, Psmd12, Hsd17b10, Rps10, Ncbp1, Cisd1, Hoga1, Rarres2, Psmc2, Nudt14, Lsm3, Cox14, Rhoc, Smad5, Chpt1,
Ndufa3, Calm2, Rpl35a, Fbxo9, Uqcrh, Msrb1, Rab11a, Gtf2h5, Uxt, Ciao2a, Arid2, Eci3, Ppa1, Manf, Selenoh, Slc37a4, Hpgd, Stmp1, Tnfsf12, Umod, Acat1, LOC100910973, Slc22a1, C5h1orf210, Rai14,
Ndufs6, Dnajc24, Atp5po, Hypk, Pabir1, Mrpl53, Kcna2, Mterf4, Kifc1, Gal, Ppie, Naxe, Anapc2, Nit2, Txndc12, Lypla1, Gemin6, Rps11, Nme1, Mmp14, Anxa1, Sfr1, Cope, Mcee, Pfdn1,
Mgp, Pfdn5, Rpl32, Arl6ip5, Prpsap2, Emc6, Glrx3, Mrpl21, Pxmp4, Defb1, Prodh2, Txn1, C10h1orf35, Mrps25, Txndc15, Zfp746, Mrpl28, Ptpro, Mcrip2, Psma6, Rps8, Snrpb, Inmt, Actl6a, Tmem205,
Gadd45gip1, Pgap6, Rpl39, Pnpt1, Dgcr6, Slc25a33, Trappc6a, Timm13, Erlin1, Itm2c, Vps51, Bola1, Pdcd2, Dnaja2, Psma4, Brk1, Plaat3, Decr1, Kdelr2, LOC103690178, Glyatl2, Acyp1, Dph3, Srsf5, Psmb3,
Tln2, C1h11orf58, Hibadh, Sertad1, Cxcl12, Tmem147, Cmbl, Hikeshi, Rps19, Tmem11, Yipf1, Ppp2ca, Snn, G0s2, Timm21, Aspa, RGD1565157, Isoc2b, Fcf1, Mrpl15, Thap4, Ddx27, Spns1, Fmc1, Hadh,
Thnsl2, Ndufb5, Wfdc2, Bdh2, Cks2, Commd6, Rexo2, Farsb, Cox18, Selenof, Cryzl1, Amfr, Sdcbp, Ndufb7, C18h18orf32, Nme3, Mrpl9, Mrps7, Pop5, Rpsa, Lamb1, Grpel1, C5h1orf174, Cib2, Rnls,
Tmem256, Ndufb11, Ibsp, Psmb7, Gpx8, Ivd, Sctr, Mrps33, Nudt7, Gstp1, Babam2, Ldha, Ltap1, Rida, Med21, Bckdhb, Galnt11, Bkgd, Ttc1, Tmem208, Cox7b, Rps5, Echdc2, Calml4, Maf

Down-regulated or lower (225):
Btbd1 Spp2 Acss2 Akr1a1 Fst Psmd2 Kti12 Sert1 Cyp2e1 Rbm8a Acox1 C13h1orf115 Eif5 Xylb Dpp4 Coa5 Ak4 Atp6v1a Son Ehd2 Nid2 Arhgef28 Pnp Nlgn2 Clp1
Abhd17c Ctnnal1 Pts Hmgn1 Pck1 Acly Rpl23 Sumo3 Cxxc5 Banf1 Rars2 Atp2b1 Slc17a5 Rnf10 Gpx3 Hmga2 Ccdc47 Gstt3 Zeb1 Ca2 Mims1 Fam120a Fbxw11 Diaph1 Tjp1
Tcp1 Atrnl1 Mrfap1 Zfp36 Fahd2a Tspan3 Atp6ap2 Top1 Ddc H1f0 Vdac3 Igfbp5 Rab11fip5 G6pc1 Hao2 Bnip3l Tardbp Psma1 Dlat Rps15 Wbp2 Glod5 Zfp36l1 Lamp1 Gadd45a
Tubb4b Eif4g2 Ctla2a Fez2 Slc4a4 Nptxr Nnt Selenop Bex3 Dusp3 Tacr1 Rnf19a Dst Snw1 Rpl10a Dram2 Rpl10 Tmed9 Akr7a3 Slc3a1 Myh9 Retsat Haao Adora3 Pnrc1
Pdgfa Sft2d2 Anapc5 Fxyd2 Dusp7 Vegfa Popdc2 Arl2bp Tsc22d1 Adss2 Slc7a9 Pcbp1 Cfl1 Atp6v1c2 Anpep Vdac2 Tln1 Sec22b Ndel1 Maged2 Ppp1r1a Stt3b Hsd11b2 Hnrnpm LOC690109
Pgk1 Eps8 Immt Adamts1 Slc25a3 Degs1 Lypla2 Wsb2 Ethe1 Trim35 Rwdd4 Nfib Tns1 Aadat Ndrg1 Sypl1 Txnip Inhbe Trim2 Avpr2 Furin Nherf1 Cul3 Pecr Spp1
Ppfibp1 Ip6k1 Glmp Rtl8a Gatm Fth1 Depp1 Ppm1a Stat3 Anxa5 Palm2akap2 Apcs Agxt2 Canx Grhpr Cavin3 Plpp6 Thada Sod2 Mmp2 Gpm6a Emc3 Pttg1ip Sparc LOC685548
Glul Park7 Vapb Tmem51 Osgin1 Cx3cl1 Hrg Etnk1 Fads1 Kank1 Eif5b-ps1 Slc3a2 Rin2 Psat1 Plcg1 Irf2bpl Ivns1abp Fbxw5 Btg2 Smpd1 Tpcn1 Hspa5 Hand1 Ap2m1 Epcam
Pyroxd2 Atg16l1 Cdh1 Klc1 Xpo7 Slc38a2 Hnrnpk Fos Agrn Acta2 Cbs Lrp2 Flna Secisbp2l Tpt1 Osbpl9 Tgm2 Mif Arl8b Cd74 Sptbn1 Atp5mc3 Pah Tmed10 Cyb5b

Gene set: Valproic Acid-235 mg/kg in Water-Rat-Kidney-3d
